BRD-K51189903_-666_MCF7_6.0_h_10.0_um
Homo sapiens, Harmonizome dataset LINCS L1000 CMAP Signatures of Differentially Expressed Genes for Small Molecules

Set type: small molecule perturbation
Association: gene-small molecule associations by differential expression of gene following small molecule perturbation
Measurement: gene expression by L1000 assay

Increased expression (67):
- SLC2A6 (solute carrier family 2 member 6)
- TPD52L1 (TPD52 like 1)
- LCN2 (lipocalin 2)
- DNAJB2 (DnaJ heat shock protein family (Hsp40) member B2)
- SRGN (serglycin)
- SPP1 (secreted phosphoprotein 1)
- PLA2G2A (phospholipase A2 group IIA)
- LXN (latexin)
- PTPRN2 (protein tyrosine phosphatase receptor type N2)
- FHL1 (four and a half LIM domains 1)
- SST (somatostatin)
- NPTX2 (neuronal pentraxin 2)
- G0S2 (G0/G1 switch 2)
- TRD (T cell receptor delta locus)
- CHAC1 (ChaC glutathione specific gamma-glutamylcyclotransferase 1)
- DDIT4 (DNA damage inducible transcript 4)
- BANK1 (B cell scaffold protein with ankyrin repeats 1)
- LTB (lymphotoxin beta)
- MKNK1 (MAPK interacting serine/threonine kinase 1)
- SLC38A6 (solute carrier family 38 member 6)
- S100A8 (S100 calcium binding protein A8)
- ARG2 (arginase 2)
- RPS4Y1 (ribosomal protein S4 Y-linked 1)
- SERPINE2 (serpin family E member 2)
- SOCS2 (suppressor of cytokine signaling 2)
- HSPA1A (heat shock protein family A (Hsp70) member 1A)
- SUPV3L1 (Suv3 like RNA helicase)
- GREM1 (gremlin 1, DAN family BMP antagonist)
- XYLT1 (xylosyltransferase 1)
- PLK2 (polo like kinase 2)
- VEGFA (vascular endothelial growth factor A)
- TMEM100 (transmembrane protein 100)
- TARP (TCR gamma alternate reading frame protein)
- CTH (cystathionine gamma-lyase)
- NNMT (nicotinamide N-methyltransferase)
- LY96 (lymphocyte antigen 96)
- SGK1 (serum/glucocorticoid regulated kinase 1)
- GZMA (granzyme A)
- VCAM1 (vascular cell adhesion molecule 1)
- RTN2 (reticulon 2)
- TRDV3 (T cell receptor delta variable 3)
- MCUB (mitochondrial calcium uniporter dominant negative subunit beta)
- VAMP1 (vesicle associated membrane protein 1)
- TRIM2 (tripartite motif containing 2)
- PDLIM3 (PDZ and LIM domain 3)
- ITM2C (integral membrane protein 2C)
- MAP7 (microtubule associated protein 7)
- PDLIM4 (PDZ and LIM domain 4)
- ZSCAN18 (zinc finger and SCAN domain containing 18)
- ASNS (asparagine synthetase (glutamine-hydrolyzing))
- TNNT1 (troponin T1, slow skeletal type)
- WSB1 (WD repeat and SOCS box containing 1)
- PPP2R5E (protein phosphatase 2 regulatory subunit B'epsilon)
- STEAP1 (STEAP family member 1)
- 1060P11.3
- PON2 (paraoxonase 2)
- TM6SF1 (transmembrane 6 superfamily member 1)
- PTPRD (protein tyrosine phosphatase receptor type D)
- PRKAR2B (protein kinase cAMP-dependent type II regulatory subunit beta)
- TGFBI (transforming growth factor beta induced)
- HSPA6 (heat shock protein family A (Hsp70) member 6)
- TSC22D3 (TSC22 domain family member 3)
- S100P (S100 calcium binding protein P)
- LPAR6 (lysophosphatidic acid receptor 6)
- PXDN (peroxidasin)
- EVI2A (ecotropic viral integration site 2A)
- CSGALNACT1 (chondroitin sulfate N-acetylgalactosaminyltransferase 1)

Decreased expression (39):
ABHD2, AKR1C2, AKR1C3, B4GALT5, BST2, CA12, CDA, CES1, EIF4G1, ERBB4, FOLR1, FOSL1, FST, FZD7, GPRC5A, HPGD, IGF2BP3, IQGAP1, KYNU, LAMP3, LPL, MARCKS, MEGF9, NAV2, NFAT5,
PFN2, PLK1, PRKCD, RAB11FIP1, RRP8, RRS1, SEMA3C, SPEN, SPRED2, TENT5A, TNS3, TREM1, TRIO, TUBB2A
